# Vinblastine (sulfate)_SK-MEL-2

Organism: Homo sapiens
Source: Harmonizome dataset Tahoe Therapeutics Tahoe 100M Perturbation Atlas
Set type: drug perturbation
Association: gene-drug perturbation associations by differential expression of gene following drug perturbation
Measurement: gene expression by RNA-seq

Vinblastine (sulfate) perturbation in SK-MEL-2 cell line (Tahoe Therapeutics)

Increased expression (100):
- HSPA5 (heat shock protein family A (Hsp70) member 5)
- AKAP12 (A-kinase anchoring protein 12)
- FN1 (fibronectin 1)
- IL1RAPL1 (interleukin 1 receptor accessory protein like 1)
- SMYD3 (SET and MYND domain containing 3)
- CXCL8 (C-X-C motif chemokine ligand 8)
- TRIO (trio Rho guanine nucleotide exchange factor)
- SAMD4A (sterile alpha motif domain containing 4A)
- PTPRG (protein tyrosine phosphatase receptor type G)
- DST (dystonin)
- IGF2BP2 (insulin like growth factor 2 mRNA binding protein 2)
- GARS1 (glycyl-tRNA synthetase 1)
- ANXA2 (annexin A2)
- UBE2E2 (ubiquitin conjugating enzyme E2 E2)
- TRIM33 (tripartite motif containing 33)
- ANKRD11 (ankyrin repeat domain 11)
- CDK6 (cyclin dependent kinase 6)
- LPP (LIM domain containing preferred translocation partner in lipoma)
- PRELID2 (PRELI domain containing 2)
- ANKRD28 (ankyrin repeat domain 28)
- NEDD4L (NEDD4 like E3 ubiquitin protein ligase)
- HELZ (helicase with zinc finger)
- CHD1 (chromodomain helicase DNA binding protein 1)
- CLIP4 (CAP-Gly domain containing linker protein family member 4)
- HHAT (hedgehog acyltransferase)
- PDE4D (phosphodiesterase 4D)
- QKI (QKI, KH domain containing RNA binding)
- COG5 (component of oligomeric golgi complex 5)
- DLG1 (discs large MAGUK scaffold protein 1)
- EXT1 (exostosin glycosyltransferase 1)
- OGA (O-GlcNAcase)
- ZFAND3 (zinc finger AN1-type containing 3)
- ATXN1 (ataxin 1)
- AKT3 (AKT serine/threonine kinase 3)
- ANK2 (ankyrin 2)
- SUPT3H (SPT3 homolog, SAGA and STAGA complex component)
- AUTS2 (activator of transcription and developmental regulator AUTS2)
- INPP4B (inositol polyphosphate-4-phosphatase type II B)
- EVI5 (ecotropic viral integration site 5)
- CORO1C (coronin 1C)
- GPRC5A (G protein-coupled receptor class C group 5 member A)
- PTK2 (protein tyrosine kinase 2)
- EFNA5 (ephrin A5)
- PDIA3 (protein disulfide isomerase family A member 3)
- PPP2R3A (protein phosphatase 2 regulatory subunit B''alpha)
- HNRNPR (heterogeneous nuclear ribonucleoprotein R)
- CTBP2 (C-terminal binding protein 2)
- MIMS1 (mitochondrial inner membrane structural 1)
- MATR3 (matrin 3)
- IGFBP3 (insulin like growth factor binding protein 3)
- OXSR1 (oxidative stress responsive kinase 1)
- DYNC1H1 (dynein cytoplasmic 1 heavy chain 1)
- MAML3 (mastermind like transcriptional coactivator 3)
- FMNL2 (formin like 2)
- RERE (arginine-glutamic acid dipeptide repeats)
- HDAC9 (histone deacetylase 9)
- CD109 (CD109 molecule)
- DENND1A (DENN domain containing 1A)
- HCN1 (hyperpolarization activated cyclic nucleotide gated potassium channel 1)
- ERRFI1 (ERBB receptor feedback inhibitor 1)
- IARS1 (isoleucyl-tRNA synthetase 1)
- OGT (O-linked N-acetylglucosamine (GlcNAc) transferase)
- HNRNPA2B1 (heterogeneous nuclear ribonucleoprotein A2/B1)
- MORF4L2 (mortality factor 4 like 2)
- OLA1 (Obg like ATPase 1)
- NEGR1 (neuronal growth regulator 1)
- TCF12 (transcription factor 12)
- PSD3 (pleckstrin and Sec7 domain containing 3)
- RNF145 (ring finger protein 145)
- USP3 (ubiquitin specific peptidase 3)
- NF1 (neurofibromin 1)
- KLF7 (KLF transcription factor 7)
- TFG (trafficking from ER to golgi regulator)
- LRBA (LPS responsive beige-like anchor protein)
- AFF4 (ALF transcription elongation factor 4)
- STARD13 (StAR related lipid transfer domain containing 13)
- ANKIB1 (ankyrin repeat and IBR domain containing 1)
- MBNL1 (muscleblind like splicing regulator 1)
- TBL1XR1 (TBL1X/Y related 1)
- KPNA1 (karyopherin subunit alpha 1)
- CREB5 (cAMP responsive element binding protein 5)
- WAC (WW domain containing adaptor with coiled-coil)
- FRMD5 (FERM domain containing 5)
- LUC7L2 (LUC7 like 2, pre-mRNA splicing factor)
- PUM1 (pumilio RNA binding family member 1)
- LHFPL2 (LHFPL tetraspan subfamily member 2)
- GRB10 (growth factor receptor bound protein 10)
- RAD51B (RAD51 paralog B)
- EGLN1 (egl-9 family hypoxia inducible factor 1)
- AP3S1 (adaptor related protein complex 3 subunit sigma 1)
- CELF2 (CUGBP Elav-like family member 2)
- ANKRD30B (ankyrin repeat domain 30B)
- RBPJ (recombination signal binding protein for immunoglobulin kappa J region)
- RASAL2 (RAS protein activator like 2)
- PICALM (phosphatidylinositol binding clathrin assembly protein)
- RPS6KC1 (ribosomal protein S6 kinase C1)
- TUBB (tubulin beta class I)
- USP24 (ubiquitin specific peptidase 24)
- CANX (calnexin)
- SEC31A (SEC31 homolog A, COPII component)

Decreased expression (100):
FMN1, NLGN1, VIM, RPS3, GAPDH, ICAM1, LSAMP, NRG3, SQSTM1, MT2A, SERPINA3, RPS12, TMSB10, FRMD4A, RPS6, NDRG1, RPS13, TM4SF1, RPL37A, RPLP2, RPS8, NPM1, EIF1, IFI6, PGK1,
SFTPA2, B2M, FTL, HLA-B, RPL35A, SPARC, PMEL, RPLP1, RPL9, RPS23, RPS27A, RPL38, PKM, CTSB, RPL36A, S100A9, TENM1, GBE1, RPS19, RPL31, RPL37, RPL19, EEF2, TPI1, RPS17,
PPFIA1, POTEF, RPL32, BCAS3, RPS2, PTMA, RPS24, RACK1, GALNT2, RPS29, RPS14, RPS16, RPL36, SERPINE2, RPL11, CLTC, ENO1, RPL12, RPS21, PABPC1, GOLGA4, LDHA, HSP90AB1, LAMP2, CHST11,
YWHAB, APOD, ANGPTL4, DCAF7, TPT1, IGFBP7, HSP90AA1, ADAR, RPL34, LOC112694756, RAB7A, PRRC2C, POLR2F, FHIT, SET, COX4I1, LIMS1, RPL7, RPL7A, UBC, LITAF, RPL23, RPL17-C18orf32, STAT1, LMNA
